Gene list: CPC001 PC3 24H-sch 58261-10.0
Species: Homo sapiens
Database: Enrichr library LINCS L1000 Chem Pert
Set type: genes differentially expressed after treatment with a drug or compound
Resource: https://clue.io/

Up-regulated or higher (3):
- CCKBR (cholecystokinin B receptor)
- GBE1 (1,4-alpha-glucan branching enzyme 1)
- KLF9 (KLF transcription factor 9)

Down-regulated or lower (10):
APOOL ALMS1 APEH CLDN7 ACOX1 CLN5 BAHD1 DLEC1 AK2 ITGA2B
